Gene set: LJP007 HCC515 24H-CGP-60474-0.37
Species: Homo sapiens
Database: Enrichr library LINCS L1000 Chem Pert
Set type: genes differentially expressed after treatment with a drug or compound
Resource: https://clue.io/

Up-regulated or higher (165):
CLDN10, FBP1, EPCAM, MAN2B1, GUK1, CXCL9, GUCY1B1, HLA-DQB1, VWA5A, NQO2, DMTF1, CTSD, CPD, CHRDL1, PTGS1, ECM1, ASMTL, UCHL1, GPX3, EFNB2, POSTN, CFD, TYROBP, ALDH5A1, KCNMA1,
TRBC1, ID1, POLR2L, CITED2, SPOCK1, EGR1, TCTA, RGS5, PDLIM5, EGFL6, PLAAT4, BCHE, HSPB8, IDS, CYBA, PRKCB, SLC34A2, LAMP2, VEGFA, TUSC3, FRY, FXYD2, TSPAN7, ATP6V0B, G0S2,
APLP2, GPNMB, AQP3, SULF1, TCF4, ASPN, COL6A3, COL1A2, LAMP3, MXI1, BBLN, ADD3, IFITM1, ADA2, PECAM1, SEL1L3, CETN2, APOD, ECHS1, PRAF2, ADIPOQ, CYB5A, CDKN1C, LOC100170939, TIMP3,
ADIRF, ENPEP, CCN2, GUCY1A1, IGFBP2, ASAH1, HGF, NBEA, ATXN1, INPP5F, AQP1, HLA-DPA1, AOC3, LAMP1, RPL31, CAV1, LOC100272216, FGFR4, RUNX1T1, HLA-DQA1, LPAR2, FMO2, LDOC1, TM7SF2, PSENEN,
EIF5A, PSPH, PLVAP, TRA2A, IFI6, TIAM1, CSTA, ALDH1A3, CD48, COL6A1, GUSBP3, FGF13, ADGRL4, SLIT2, S100A4, CXCL12, EEF1A2, ADH1B, EPHX1, BSCL2, ANKRD36B, CFI, TPP1, FRZB, PERP,
DCLK1, CD200, FOSB, BGN, ACKR1, WSB1, RTN1, ADGRF5, SERPINA1, XIST, SLC3A1, GRIA2, TMSB15A, ZMYM2, IL1R1, SERPING1, ATG12, CRISP3, FOS, TNFSF10, TMEM47, PROS1, NTS, ALOX5, COXFA4L2,
STC1, CKB, SCARB2, COLEC12, SCG2, SPINT2, CCL19, CDH1, FABP4, CTSC, GALNT12, MAN2B2, SH2D1A, QPCT, ACOT7

Down-regulated or lower (92):
- ABCF3 (ATP binding cassette subfamily F member 3)
- ACSL3 (acyl-CoA synthetase long chain family member 3)
- ASCL1 (achaete-scute family bHLH transcription factor 1)
- ATP1B1 (ATPase Na+/K+ transporting subunit beta 1)
- AURKA (aurora kinase A)
- CA1 (carbonic anhydrase 1)
- CCNA2 (cyclin A2)
- CCNB2 (cyclin B2)
- CCT5 (chaperonin containing TCP1 subunit 5)
- CD164 (CD164 molecule)
- CDC123 (cell division cycle 123)
- CDC20 (cell division cycle 20)
- CDC25B (cell division cycle 25B)
- CDC42EP4 (CDC42 effector protein 4)
- CDCA4 (cell division cycle associated 4)
- CHORDC1 (cysteine and histidine rich domain containing 1)
- CLTC (clathrin heavy chain)
- CSNK1D (casein kinase 1 delta)
- DCK (deoxycytidine kinase)
- DCPH1 (damage control phosphatase 1)
- DDIT4 (DNA damage inducible transcript 4)
- DDX52 (DExD-box helicase 52)
- DEK (DEK proto-oncogene)
- FBL (fibrillarin rRNA 2'-O-methyltransferase)
- FCGBP (Fc gamma binding protein)
- G3BP1 (G3BP stress granule assembly factor 1)
- GABRP (gamma-aminobutyric acid type A receptor subunit pi)
- GAS1 (growth arrest specific 1)
- GLUL (glutamate-ammonia ligase)
- GPRC5A (G protein-coupled receptor class C group 5 member A)
- HEATR1 (HEAT repeat containing 1)
- HLA-DPA1 (major histocompatibility complex, class II, DP alpha 1)
- HSPA8 (heat shock protein family A (Hsp70) member 8)
- IDI1 (isopentenyl-diphosphate delta isomerase 1)
- IVNS1ABP (influenza virus NS1A binding protein)
- JADE2 (jade family PHD finger 2)
- KIF14 (kinesin family member 14)
- KLK5 (kallikrein related peptidase 5)
- KLK6 (kallikrein related peptidase 6)
- KPNA2 (karyopherin subunit alpha 2)
- KRT14 (keratin 14)
- KRT15 (keratin 15)
- KRT17 (keratin 17)
- KRT23 (keratin 23)
- KRT7 (keratin 7)
- MAFF (MAF bZIP transcription factor F)
- MARCKS (myristoylated alanine rich protein kinase C substrate)
- ME2 (malic enzyme 2)
- MELK (maternal embryonic leucine zipper kinase)
- MKI67 (marker of proliferation Ki-67)
- MKNK2 (MAPK interacting serine/threonine kinase 2)
- MREG (melanoregulin)
- MYBPC1 (myosin binding protein C1)
- NMI (N-myc and STAT interactor)
- PACSIN3 (protein kinase C and casein kinase substrate in neurons 3)
- PBK (PDZ binding kinase)
- PCLAF (PCNA clamp associated factor)
- PCNA (proliferating cell nuclear antigen)
- PDE4B (phosphodiesterase 4B)
- PKM (pyruvate kinase M1/2)
- POLE2 (DNA polymerase epsilon 2, accessory subunit)
- PSD3 (pleckstrin and Sec7 domain containing 3)
- PSMG1 (proteasome assembly chaperone 1)
- PTK2 (protein tyrosine kinase 2)
- RAB22A (RAB22A, member RAS oncogene family)
- RAE1 (ribonucleic acid export 1)
- RASSF2 (Ras association domain family member 2)
- RGS2 (regulator of G protein signaling 2)
- RNPS1 (RNA binding protein with serine rich domain 1)
- RPL37A (ribosomal protein L37a)
- S100A9 (S100 calcium binding protein A9)
- SCGB2A2 (secretoglobin family 2A member 2)
- SERBP1 (SERPINE1 mRNA binding protein 1)
- SLC16A3 (solute carrier family 16 member 3)
- SLC38A2 (solute carrier family 38 member 2)
- SLC43A3 (solute carrier family 43 member 3)
- SOX4 (SRY-box transcription factor 4)
- SPINK1 (serine peptidase inhibitor Kazal type 1)
- SUV39H1 (SUV39H1 histone lysine methyltransferase)
- SYNCRIP (synaptotagmin binding cytoplasmic RNA interacting protein)
- TCL1A (TCL1 family AKT coactivator A)
- TCP1 (t-complex 1)
- TIMM9 (translocase of inner mitochondrial membrane 9)
- TLE1 (TLE family member 1, transcriptional corepressor)
- TOB1 (transducer of ERBB2, 1)
- TOP2A (DNA topoisomerase II alpha)
- TPX2 (TPX2 microtubule nucleation factor)
- TRAPPC3 (trafficking protein particle complex subunit 3)
- TSPAN8 (tetraspanin 8)
- TUBB3 (tubulin beta 3 class III)
- TXLNA (taxilin alpha)
- XBP1 (X-box binding protein 1)
